# BRD-K73692505

Organism: Homo sapiens
Source: Harmonizome dataset LINCS L1000 CMAP Chemical Perturbation Consensus Signatures
Set type: small molecule perturbation
Association: gene-small molecule associations by differential expression of gene following small molecule perturbation
Measurement: gene expression by L1000 assay

Increased expression (260):
SLC13A2, TTLL12, PDE11A, SPECC1L, MCAT, PRKN, CUX2, SRRD, CA5BP1, NOC4L, GAS2L1, CENPBD2P, ST8SIA2, WNT1, TXN2, KL, PITPNC1, CTAGE11P, PPM1E, RNF2, P2RX2, CHRND, TRIM46, AQP3, TPI1,
GCAT, GRIN2D, TRPM8, H1-5, MCHR1, GIP, MRM3, GUCY2D, KCNE1, GTPBP1, TCP10L3, FOXK2, MAGIX, GGT1, ROGDI, KCTD15, AGRP, TAB1, UTF1, BLM, DTNA, URB1, IRX4, DPEP2, CNOT9,
BTNL2, H2BC14, REPS2, HGS, UBE2L3, ASCC2, PTPRK, EPCIP, MTMR12, MAGEB2, MAZ, MAP3K10, FAM234B, PPY2P, BCKDK, LMF2, FSTL1, GAL3ST1, GPR25, RLBP1, CPNE6, B3GALT1, XRCC6, MUSK, RIT2,
DDX6, CACNG1, H2BC17, THAP7, NKAIN1, TLX3, TOM1, CRNN, ZGPAT, FGF8, TMEM184B, CRYBA1, ITPK1, SEC14L4, POLR3G, RPL3L, CELSR3, INPP5K, SH3TC1, KPTN, RAB30, LRIT1, LIN28A, PTGES3, THPO,
ARF3, SLC22A4, AHDC1, CNGA3, RNF40, PHKA1, SH3GL1, SLC25A1, JMJD4, FKBP8, RSPH6A, SLC9A1, ZFP2, LHX5, LHX2, MED16, KCNV2, SCAMP4, HSPBP1, CHST10, ST8SIA5, LPCAT1, PREB, ADGRB2, NACAD,
OMP, NPRL3, SNTA1, DRG1, MTG1, CNNM3, EPHA5, HTR1A, FOXB1, TFAP2B, BFSP1, CLCN4, FAM120C, UBE2O, DNAJB2, CABIN1, SLC47A1, SCO2, SLC4A3, NECAB2, HIRIP3, ZFP36L1, ACHE, TP53AIP1, EIF3L,
HOXB8, CAMTA1, RGR, NTN1, ARHGDIA, CADM4, LYZ, OR10C1, ADAM11, TENM1, PES1, CHKB, FKBP1A, FZD7, MAP3K3, BPY2, MINAR1, TRMT2A, NXN, GPS1, PPP2R5B, LINC01278, TUBG2, BRINP1, PLVAP,
TYMP, NELL1, HTR7P1, CA10, KRT85, C22orf46P, LBX1, MCM5, FBXL18, CALML5, TDRKH, RXRG, DESI1, PTPA, NRSN2, SEC14L1P1, REG1A, NF2, ENO2, ATP1A2, IGF2BP2, OTUD7B, SCN1B, SBNO1, CACNA2D1,
ALG12, GLRA1, SLC5A6, OSBP2, RNF5, NLGN3, TAPBP, TIMM44, RBCK1, CRIP2, TRIM36, RXFP3, ESRRG, GALR1, BLVRB, TBCD, SIDT1, VOPP1, AZGP1P1, TNIP1, FZD9, KRT4, JOSD1, LZTR1, GDF11,
SLC25A10, CD4, COL13A1, HCRTR1, KRT76, GRID2, ERAL1, PCGF2, RANGAP1, TBL3, SMYD5, PLEKHH3, RRP1B, POLD1, FAM174B, TMSB15A, CENPT, DRD3, NLGN1, MGRN1, CFAP410, PRMT8, CCDC70, CA5A, SLC25A42,
NUCB1, TUBGCP2, PMM2, SLC22A11, SNRPD3, DENND2B, FABP7, PTOV1, PDE12, TRHDE

Decreased expression (218):
CLASRP, TM2D1, WASHC5, UFL1, RTCA, CDC50A, TWSG1, RPS16, SMNDC1, RNF146, DERL1, PTS, ARL2BP, NMD3, GNAI3, SDHD, KYAT3, BDH1, DYNC1LI2, RCBTB1, DPY19L4, FGA, EMC2, RPS3, KAT6A,
WNT2, RASSF9, SOX4, CMAHP, FBN1, CEACAM5, ANXA7, LRP12, PIGC, RCHY1, RAB14, EGFL6, RPS8, BCL6, RAB2A, SPIN1, BCL2L14, KIF5A, NAA15, GPX2, TMEM33, TRIM66, NAPG, INPP5B, SLCO1A2,
PSMA2, DLG1, KMT5B, NDUFV2, FGL1, GML, TAF5L, GABPB1, HOXB6, SYPL1, EBAG9, CNOT8, MAPK9, KLHL27, MYCBP, IGF1, RBBP8, COPB1, ZNF224, PTPN2, ARID4A, CCKAR, ACTR10, MFN1, EML2,
PAX8, MARCHF5, KCNA10, CH25H, EED, MTDH, ASCL1, DCTN6, CD200, STK17B, SIAH1, UTP11, ACSL5, RPS7, BTG3, RSRC1, NCKAP1L, LUC7L2, TFB2M, RNF139, CMTM6, LAMC2, PURA, PDHB, SDHB,
ARL4D, CDH11, GCNT1, KIF5B, LMAN1, PBK, RABL6, TRMT11, CHST4, SCGB2A1, PSMA3, PHF20L1, PCLAF, NCOA3, CYRIB, ANKRA2, C7, CLDN1, COMMD8, MTO1, DEPDC1, DLST, COIL, TUT4, IL33,
MPPE1, IFNGR1, RPS21, MAVS, SUGP2, POLR1F, COL14A1, RAD23B, BARD1, IL7, TSHB, PSMG2, ARL6IP5, RTRAF, GPSM2, B3GNT2, SLAMF8, GTF2A2, GSTM4, LAMA3, C14orf93, RNF170, ANP32B, HTR1E, PLLP,
SLFN12, SNAPC1, SVEP1, ZBTB35, RWDD3, KRCC1, PTGS1, SCAF8, GEMIN2, TBL1XR1, MATN1, ZNF277, ANXA4, YIPF6, TINF2, MCTP2, ZZZ3, PTGIS, GMCL1, UXT, CAPN7, ARMC1, MTF2, STRN, AHCYL1,
PGR, SYF2, CD47, MRPS22, RNLS, PSMD6, NFAT5, HOXB3, COX6C, ACTB, CPOX, PDAP1, PLEKHF2, ENY2, CLDND1, PIGK, SCP2, NKTR, HOXB5, RCN2, SCFD1, TCAF1, FZD6, TMSB4Y, SMC2,
ZNHIT3, MRPL13, WARS2, GTF3C3, MCM4, FGG, RDX, MYCBP2, RBM7, THOC1, TFAM, LACTB2, PIBF1, PDE1A, ATP6V1C1, MFHAS1, FPGT, SOX17
